Organism: Homo sapiens
Source: Enrichr library LINCS L1000 Chem Pert
Set type: genes differentially expressed after treatment with a drug or compound
Resource: https://clue.io/

Up-regulated or higher (75):
AMIGO2 BTG1 CALCOCO1 CAMK2N1 CAMLG CCNB1IP1 CCNG2 CD44 CDK19 CEACAM6 CREBL2 DEPP1 DHRS3 DKK3 DUSP1 EIF3F EIF4B ERBB3 FAXDC2 FOSB FOXO3 FOXO4 GADD45A GADD45B GPX3
GRB7 H2AC6 HBP1 HECA HES1 HMOX1 HSD17B11 IGBP1 IGFBP7 KDM3A KLHL24 KRT7 LETMD1 LXN MAFB MARCHF8 MCOLN1 MINDY1 MT1F MT1M MVP MXI1 NBR1 NOP53 NR3C1
NSG1 NUPR1 OPTN PAWR PIK3IP1 PNRC1 POLR1D RALGDS RFX5 RGS10 SCUBE2 SLC38A1 SNHG32 SPATA20 SPOCK1 ST6GALNAC2 STOM TGFBI TNFSF10 TNS3 TPP1 TSC22D3 WDR45 YPEL5 ZNF91

Down-regulated or lower (72):
- PCNA (proliferating cell nuclear antigen)
- CHEK2 (checkpoint kinase 2)
- CDC25A (cell division cycle 25A)
- SERPINA1 (serpin family A member 1)
- FABP7 (fatty acid binding protein 7)
- RRM2 (ribonucleotide reductase regulatory subunit M2)
- GINS2 (GINS complex subunit 2)
- ABCD3 (ATP binding cassette subfamily D member 3)
- TPSAB1 (tryptase alpha/beta 1)
- HSPA14 (heat shock protein family A (Hsp70) member 14)
- SKP2 (S-phase kinase associated protein 2)
- TUBA4A (tubulin alpha 4a)
- RRBP1 (ribosome binding protein 1)
- UBE2S (ubiquitin conjugating enzyme E2 S)
- PAICS (phosphoribosylaminoimidazole carboxylase and phosphoribosylaminoimidazolesuccinocarboxamide synthase)
- NAV3 (neuron navigator 3)
- DHCR7 (7-dehydrocholesterol reductase)
- RFC3 (replication factor C subunit 3)
- HMG20B (high mobility group 20B)
- TIPIN (TIMELESS interacting protein)
- CX3CR1 (C-X3-C motif chemokine receptor 1)
- ATP1B1 (ATPase Na+/K+ transporting subunit beta 1)
- DBI (diazepam binding inhibitor, acyl-CoA binding protein)
- CDC6 (cell division cycle 6)
- S100A9 (S100 calcium binding protein A9)
- MCM6 (minichromosome maintenance complex component 6)
- LIG1 (DNA ligase 1)
- MCM3 (minichromosome maintenance complex component 3)
- SUV39H1 (SUV39H1 histone lysine methyltransferase)
- CDC42 (cell division cycle 42)
- NAT1 (N-acetyltransferase 1)
- EBP (EBP cholestenol delta-isomerase)
- SLPI (secretory leukocyte peptidase inhibitor)
- PHLDA2 (pleckstrin homology like domain family A member 2)
- LMNB1 (lamin B1)
- P4HB (prolyl 4-hydroxylase subunit beta)
- CCNA2 (cyclin A2)
- ELAVL1 (ELAV like RNA binding protein 1)
- ZWINT (ZW10 interacting kinetochore protein)
- MCM10 (minichromosome maintenance 10 replication initiation factor)
- SDF2L1 (stromal cell derived factor 2 like 1)
- ATAD2 (ATPase family AAA domain containing 2)
- RFC2 (replication factor C subunit 2)
- MCM5 (minichromosome maintenance complex component 5)
- MELK (maternal embryonic leucine zipper kinase)
- BLMH (bleomycin hydrolase)
- GINS1 (GINS complex subunit 1)
- ENO1 (enolase 1)
- MCM4 (minichromosome maintenance complex component 4)
- FEN1 (flap structure-specific endonuclease 1)
- FABP5 (fatty acid binding protein 5)
- PPP2R1B (protein phosphatase 2 scaffold subunit Abeta)
- RANBP1 (RAN binding protein 1)
- TUBB2A (tubulin beta 2A class IIa)
- TMPO (thymopoietin)
- VRK1 (VRK serine/threonine kinase 1)
- LRRC59 (leucine rich repeat containing 59)
- PNP (purine nucleoside phosphorylase)
- AGT (angiotensinogen)
- POLE2 (DNA polymerase epsilon 2, accessory subunit)
- CSTA (cystatin A)
- DCXR (dicarbonyl and L-xylulose reductase)
- IMPA2 (inositol monophosphatase 2)
- TPSB2 (tryptase beta 2)
- CDK1 (cyclin dependent kinase 1)
- PBK (PDZ binding kinase)
- FASN (fatty acid synthase)
- TUBB4B (tubulin beta 4B class IVb)
- GALE (UDP-galactose-4-epimerase)
- PIK3R1 (phosphoinositide-3-kinase regulatory subunit 1)
- ACOT7 (acyl-CoA thioesterase 7)
- DTL (denticleless E3 ubiquitin protein ligase adapter)

Gene list: LJP005 MCF7 24H-NVP-BEZ235-3.33
